BRD-A17065207_Brefeldin A_HA1E_24.0_h_10.0_um
Homo sapiens, Harmonizome dataset LINCS L1000 CMAP Signatures of Differentially Expressed Genes for Small Molecules

Set type: small molecule perturbation
Association: gene-small molecule associations by differential expression of gene following small molecule perturbation
Measurement: gene expression by L1000 assay

Increased expression (99):
SNAP25, TDO2, CHI3L1, NR4A2, DNAJB9, CD55, SPRED2, GOLGB1, NIBAN1, DHDDS, RETREG1, IGKC, SULT1A1, MAGEH1, CTH, OSBPL2, MUC4, SDF2L1, SQSTM1, ARF4, TBC1D15, EIF2AK3, CDK5RAP3, ASS1, IGHM,
COBL, ASNS, S100A8, CYB561, CCPG1, BET1, PPP1R15A, WDR19, 1060P11.3, ISCU, KLHDC2, TMEM231, S100P, RRP12, TRIB3, RGCC, IGKV4-1, RBKS, MZB1, IGL, SEC24D, ICAM3, HOPX, CA2, SRPRB,
FKBP11, CEBPG, ARMCX3, POLR3E, TMEM208, DPM3, TERF2IP, TXNL4B, GLRX, SMIM7, KIAA0513, DDIT3, WIPI1, IGKV1-5, HERPUD1, CREM, CARS1, ADCY2, IFT20, ELP1, SERP1, COPA, WDR45, DLK1, WARS1,
GOT1, ATF3, MAP1LC3B, AKAP9, HSPA13, CCDC28A, PEG3, SEC63, NFIL3, WWOX, MXI1, IGLV2-23, POU2AF1, SH3BGR, GOLT1B, MPC1, HYOU1, AQP3, DDIT4, KYNU, SLC7A11, IFNGR1, TM9SF2, HGF

Decreased expression (227):
TPX2, CAV1, LGMN, ENG, UGCG, DSTN, TNFAIP2, TM4SF1, ADAMTS1, PBX3, AXL, SH3BP5, MAB21L2, KRT18, ID2, HEG1, CSRP2, CDH2, CD58, CENPF, PCOLCE2, VCAN, PBK, NT5E, ENC1,
EPHB2, JPT2, PDGFC, ACTG2, ZWINT, ADIRF, KRT8, EMP2, NEDD9, NRIP1, IGF1R, SMAGP, AK4, RARRES1, FBN1, CDC42, AKAP12, CEP55, CXCL12, AHNAK, DKK1, LOC100505650, PMEPA1, MYH11, EPB41L2,
TUBB, MOK, PDLIM5, ARPC1B, HPRT1, NREP, TP53I3, SLC2A6, SACS, CDKN2C, COL4A1, TNC, COTL1, PLAU, SLC5A3, ADAM19, PDLIM2, ASAP2, TOP2A, GLIPR1, TGFBR2, GLS, HOXA10, CDKN3, SDC2,
MCAM, ACSF2, COL4A2, ALB, STMN1, SOX4, SEPTIN11, CYTH1, AOX1, HOXC6, TACSTD2, PLAT, L1CAM, GADD45B, RALB, ACTN1, LMCD1, ALDH1A3, JPT1, PLAGL1, SPOCK1, NNMT, IGFBP4, HOXB6, EFEMP1,
CD59, ACLY, ITGA5, TMPO, BAZ1A, MYL9, BICC1, DLGAP5, SFRP1, ACTB, MARCKSL1, F2R, TGFB1I1, TUBB6, TGM2, ANXA2P2, PLS3, ADM, LTBP2, MSMO1, HOXB7, HSP90AA1, LGALS3BP, ANXA3, TMEM164,
SMS, AMIGO2, CRIM1, WWTR1, IGF2BP3, TFF3, MYLK, TSPAN8, SORD, IFIT1, CXCL14, PLCB4, YWHAQ, MGP, IGFBP7, SERPINE2, ACTN4, ID3, PLOD2, KRT19, PKM, KRT7, LAMB1, PAFAH1B3, S100A10,
CEMIP2, PRSS23, UCP2, VCL, SLC25A4, PAX8, KIF20A, FLNA, TGFBI, AGRN, TMEM14A, FAT1, TPM1, LOXL1, OXTR, GBP1, CTSC, GJA1, PDLIM1, SERPINA1, RGS4, FHL2, RHOB, FABP5, CALD1,
CD24, PCNA, FZD7, PCYOX1, SFN, ANPEP, ITGB5, MYC, S100A2, CD320, FERMT2, MLLT11, CDK1, HOXA5, LASP1, IGFBP3, CDCA3, HSPB1, GSTM3, ACSL4, SERPINE1, PLK1, CCN1, ELK3, ADA,
ACAT2, HSPA8, SCD, NBL1, PODXL, ABHD2, TFPI, LAMC1, GPRC5A, RAB3B, SLC20A1, CAV2, CENPA, RRM2, TOMM34, DCK, TRAM2, DLC1, LEF1, THBS1, PEG10, ADD3, CDKN2A, DPEP1, GPX3,
EHD1, CAVIN2
